Organism: Homo sapiens
Source: Enrichr library LINCS L1000 Chem Pert
Set type: genes differentially expressed after treatment with a drug or compound
Resource: https://clue.io/

Up-regulated or higher (67):
CDHR1, BABAM2, AAGAB, CCDC25, CXCR1, POLD4, TNFAIP8, C12orf43, TMEM258, FRS2, BTN3A3, ARHGEF3, CRTC3, CRY2, ELP4, AASS, FOSL1, CAPRIN1, PTK2B, BNC2, LONP2, APOE, MYLK, CLDN18, MAGEB2,
CCR3, CHD3, AZI2, AKT3, CEP97, TP53, ERLIN1, ADCYAP1, CCL17, CLEC4A, HLF, ALDOB, DSP, CYP2U1, CHRNA4, BAG4, APPBP2, PIGB, CLEC16A, CFH, CCNA2, APOA1, RPAP1, LYRM1, CAPN1,
ARAP2, ZNF451, IGHM, CHIC2, PTPN21, JMJD7, SYNGR3, CEBPD, CA14, CSN3, PKP3, ELK4, ATAD2, MPC2, APOBEC3G, ASIC2, DPM2

Down-regulated or lower (47):
AOX1 BCL6 BMP1 BZW1 C6orf62 CABIN1 CDC25A CMPK1 CNOT4 CPNE3 DSN1 DUSP3 EPS8L2 GGA2 GNPAT GPR137 H2BC8 HAUS6 HGF INTS3 IREB2 IRF1 ITPR1 JADE2 KIR3DL1
KLK13 LAMB4 LDAH NR2E3 NRG1 PRAMEF11 PRKACA PTK2 PVR SHTN1 SMNDC1 SPTAN1 TENT4A TMEM106C TPD52L2 UBE3B ZNF783 ZNF787 ZNF79 ZNHIT2 ZNHIT3 ZNHIT6

Set: CPC013 VCAP 24H-np-009169-10.0
